Organism: Homo sapiens
Source: Harmonizome dataset Tahoe Therapeutics Tahoe 100M Perturbation Atlas
Set type: drug perturbation
Association: gene-drug perturbation associations by differential expression of gene following drug perturbation
Measurement: gene expression by RNA-seq

Increased expression (100):
VEGFA, MBNL2, SPTBN1, PDIA3, P4HB, GOLGA4, FTH1, FNDC3B, LMO7, HYOU1, MYH9, MAML2, PPP1R15A, PCBP2, ITGA6, TNIK, GFPT1, IARS1, ZCCHC7, KLHL29, ADAM9, PLEC, CEMIP, SLC2A1, AKAP13,
PDIA6, VMP1, CEACAM5, FLNB, NCOR2, EIF4G1, FGFR2, EEPD1, SYNE2, APLP2, POTEF, FAM13A, MYOF, TPM3, ANXA1, ARHGAP32, NFE2L1, ERO1A, AGAP1, AKAP9, MYO5B, DSPP, ITCH, ASAP2, SNX13,
NDRG1, HSP90AB1, ARHGAP26, GRB10, KDM2A, HUWE1, MACF1, UBA6, PGM3, SETD5, SEC31A, SLC7A11, P4HA1, PICALM, HELZ, ITGB4, MCU, TRAM1, COPA, KMT2E, HM13, SLTM, SLK, CTNNA1, HKDC1,
EEF2, IGF2BP2, COG5, ESYT2, SRP54, TMF1, HMGCS1, PMM2, TRAK1, TES, RBCK1, ARHGEF12, BIRC6, HSPA9, AGR3, TTC3, SEC61A1, CCNY, PIP5K1B, EIF4A2, CLTC, KIF16B, CNOT1, PTPRN2, EPS8

Decreased expression (100):
TMSB10, TPT1, PTMA, RPL35A, GAPDH, RPL23, RPS19, RPLP1, FTL, EIF1, HSP90AA1, B2M, CTNNB1, RPL19, S100A9, RPS21, RPS24, RPL26, RPS6, S100A10, RPS8, RPS25, IFI27, S100P, ARL6IP1,
ACTG1, EPCAM, RPL38, RPL34, RPL12, YWHAB, RPS29, RRBP1, RPS3, RPL32, RPLP2, RPL9, COXFA4, TM4SF1, ATF5, CALM2, RPL28, MYL12B, RPS27A, RPL36A, IFI6, RPL7A, HLA-E, RPL27, RPL35,
H3-3B, CALM1, RPL37A, HSPA5, RPL11, RPL36, SCD, HLA-C, SEC61G, HLA-B, GSTP1, UQCRB, HSP90B1, RPS23, TUBB4B, SERF2, RPS16, CEACAM6, RPS5, KLF6, HNRNPH1, MYL12A, LMNA, RPL5, CHCHD2,
RPL31, EMP1, RPS15, RPS27, ID1, IFITM3, SLC25A5, SERPINB1, ATP5F1E, RPS10, SELENOK, RPL17-C18orf32, GNAS, HMGB1, KRT8, AGR2, RPL36AL, RALY, IFITM1, COX4I1, H1-0, RPS11, RPL30, UBB, ATP1B3

Set: Baicalin_KATO III
Baicalin perturbation in KATO III cell line (Tahoe Therapeutics)
